CRCGN015_MCF10A_48H:C22
Homo sapiens, Harmonizome dataset Carcinogenome Chemical Perturbation Carcinogenicity Signatures

vorinostat 10.0 um perturbation at 48 h in MCF10A (Carcinogenome)

Set type: small molecule perturbation
Association: gene-small molecule perturbation associations by differential expression of gene following small molecule perturbation
Measurement: gene expression by L1000 assay

Increased expression (1000):
NUCB2 KIF5C TCFL5 ALDOC TUBB2B HSPA1A PTPN1 S100A4 CEMIP2 TRAPPC6A ADGRG2 NFIL3 GABARAPL2 SPANXA1 NIT1 TMEM50A BNIP3L PRAF2 GRN ATP1B1 SKIC2 SNAP29 MKNK1 GMCL1 DYRK3
KYAT1 HMG20B SH3BP5 ID2 ACOT8 NXPH4 SSBP2 PDE6D MOSPD3 WFS1 HIF1A ASMTL FOS GDI1 ZMAT5 WIF1 WDR19 GCDH GAA HCFC1R1 NFS1 UBE2L6 TMEM184B HABP4 STUB1
SPSB3 METRN SNTA1 RMC1 AAMDC ETNK2 SPANXB1 NME7 PIGT CRADD CCNH RTN3 PLA2G15 RAB4B HPCAL1 TREM1 HTRA1 STX5 LSP1 POLD4 SERPINA5 NQO2 TNFSF9 TRAK2 HADHB
ZFP36 NFKBIL1 CLEC16A TM7SF2 ATP2B1 ASAP3 APBB3 ABCD3 CDK5 ST3GAL5 OSER1 CLDND1 RAD17 VPS8 ABHD4 PSMD13 CYP4F12 STX10 EPHX1 IFI6 TSHZ2 ARHGEF12 JUN LDHC SERPINI1
UNC5B CBX4 ANKRD46 NECTIN2 TIPARP INTS3 STX1A ELOB RIC8A CLBA1 HSPA1B VSIG2 TKTL1 PSME1 RABL3 KIF3B DUSP6 RING1 TLR2 GALK1 CCNJL MALT1 ENAH VCY1B GLRX
PTTG1IP ATG101 GNA12 ADGRL1 DNAL4 CNPY4 GNAI2 DGKD ATG2A ROM1 ZNF331 BCKDHA TTLL1 HDAC5 LGMN POLR2J3 BCAS4 UBXN1 PCDHA9 ALDH6A1 LIMD2 TCEA2 SERTAD3 SIK2 APLP1
NECAB3 PSENEN ATF3 DNAH3 HDAC3 IL11RA LSM14B CRYZL1 GOLGB1 TSG101 EIF3G APBB1 ZNF79 DKKL1 MEF2D BCL3 NOSIP GPX4 MAPKAPK2 PWWP3A ERO1B SYT12 TRIB1 PPP2R5B PLPPR2
CRIP2 PTPRS DNAJC12 PSMD4 CDK5RAP1 FLOT1 CLUL1 MARK4 MAN2B1 PIK3C2B NELFE GDF7 NR4A1 NOX5 TCIM SDC4 ZKSCAN3 ITM2C ACTR5 SETD3 FBXO2 FGF18 P4HA1 RBCK1 NDNF
MAGEC1 FIG4 ARRB2 DYNLT3 HINFP SHARPIN CYB5R5 CLPTM1 VTN OCEL1 ABHD17A PON3 ARL3 CCNA1 PID1 PDGFRB METTL25B HSPA2 SPAG4 NDRG3 CST2 USB1 C1QL1 IQCC MED9
KHDC4 SHC2 WDR25 ZFAND3 IFT27 ABHD8 AGBL5 PPFIA3 CALCOCO1 SGCE YPEL5 TFG KLK14 TECPR2 ANKRD28 SOCS3 COL21A1 BCL6 DOK7 HPSE EGR1 IZUMO4 CADM1 DDX27 COPB2
TMEM39A RTF2 MAPK8IP2 CALCOCO2 SNAI1 HUNK CEND1 AADAC CYP4F11 SYP GALT PMM1 DHRS2 CDK2AP2 ZIC1 LPIN2 CD70 LRRC20 ABHD6 COX7A2L BAAT PRCP COMMD9 WNT6 TFE3
CHMP2A NDRG1 GADD45B AGER UBTD1 RTL8C TMEM45A NFE2L3 PHF1 NDUFB4 CBR1 MXI1 TSPAN15 DDIT4 DLX5 LOC124900388 SCPEP1 FAH SDF2 ARFIP2 RARA CDC37 SIRT2 ARMCX4 SLC38A4
UPK1A KCNAB3 SMARCD3 FTSJ3 YPEL1 L2HGDH TTC17 KIAA0319 N4BP3 TSPY2 CRX KPTN CLDN9 SSR3 DLX4 SMPD1 IL11 DHPS SEMA4F SALL2 TSC22D4 CATSPER2 H1-0 ADRA2B NDRG4
CEP131 SYT17 RRAS IER2 MXRA7 NAB2 SNAPC2 PRSS53 PTOV1 SMUG1 UNC119 CRBN LTA4H KCTD17 PTGIR SH3BGRL3 ANOS1 SGSM3 INTS11 ST3GAL2 MTCH1 CRNKL1 SPTBN5 RELB RAB31
ZNG1A TBX21 CDKL3 DENND5A TOM1 VPS16 ATG4B CDKN2D NENF CRMP1 YBX2 TUBB4A MAOB ZNF205 NGF SLC9A5 PFN2 PDZD7 CA6 CUTA SIGLEC5 PODXL JOSD1 GSTM3 FOSB
FNBP1L MMP19 TXNL1 FAM107A ZNF324 CPB2 FKBP8 WDR5B THBD GBX1 RAB8B CYP3A7-CYP3A51P SCNN1D RNF114 GLI1 SRP14 SBDS CDK19 ARHGAP33 FRMPD1 IL37 CDPF1 SEC22B P3H1 TLE6
PCDHB13 JCAD SPIB CETN1 TMEM230 ELMO2 HAND2 IRS2 TERF2IP RGS16 THY1 CYTH4 MMP24-AS1-EDEM2 LYPD1 BAMBI OBP2B SNX27 EFNA3 UGGT2 PSORS1C2 MAP4K2 CSRNP2 SH3GLB2 CACNG2 KLHDC10
CACNA2D2 HECTD3 CFAP69 BBLN PIGQ BBS9 ELAVL3 OXT ARPIN-AP3S2 SCG2 CELF3 DALRD3 SLC13A2 INO80B SSR2 ERCC1 BMAL1 SH2B3 PSME2 GIT1 LHPP IL1RAPL1 PAEP MEA1 CYP11B2
OTOR ABCD1 MMP24OS CARHSP1 MARCHF3 EXOC6B UBL5 CD2BP2 EIF2D CNMD OS9 PPP4C SUPT4H1 VNN1 ARSA CYB5R3 STAT2 HOXC13 ZNF277 RGPD1 ACAN NGFR PADI1 CENPB MEX3D
LIN7B WDR26 ATP6V1E1 AMPD2 DIABLO OPRK1 TBKBP1 FGF9 GJB4 RNF34 NR2F6 BIRC3 IFT52 ZBTB22 ROGDI PEG10 AP3S1 FYN CPNE7 KLHL26 DKK3 SMIM29 APMAP CALCRL CYP4F2
PLSCR4 NXF2B EIF3L LOC102723713 MMD UCMA TRIM62 VNN2 SPAG16 PRKCA DOCK1 STAT1 CUL7 PGPEP1 PCSK1N FOSL2 RAP1GAP RXRA SRP54 GFPT2 SIN3B PBXIP1 HBA1 BLVRB BCAT2
BCAM IFT20 GOLGA7 SORBS1 KCNQ1 BET1 PRAMEF12 RASGRP2 HAL ING4 CCR3 CP TMEM259 YJU2B FAM114A1 CCDC71 AOC2 NDOR1 POFUT2 MSI1 MMP28 C8B COPS8 PAIP2B CCL20
FFAR1 TSEN34 CD55 ABCB9 SLC23A1 SIX1 NR4A2 APOC3 KLK1 DHX16 ETNPPL RGL2 CASP9 ZMIZ1 LOC124904395 EGR3 CREG1 MAPRE3 LOC107986346 HIPK1 PLD3 ZC2HC1A EDIL3 OBP2A KLF12
APOA4 CD79B NTHL1 LMAN2L NAIP MOAP1 ARF3 PIK3R2 MILR1 DPYSL2 GDF11 TMEM59L RND1 WIPI1 SLC1A1 GID4 SOD2 PTMS FGF21 GIPR TMEM223 ANKRD7 KLF9 MPPED1 KIF3C
THTPA TSPYL2 FOXA2 GTF2B SLC14A2 SOX12 CD101 HSDL2 DAD1 TMPRSS15 GPR137 ARHGEF18 SUSD4 STAB1 HEY1 TM4SF4 GBP2 HRH3 MIER2 ARHGAP29 NALF1 FBLN2 PPFIA2 ABCA1 GPATCH2L
GSDMD GLO1 MFGE8 ZNF212 GUCY1A2 ECM2 DDR2 FOXJ3 SDK2 TRIM23 MMAB SMU1 RABAC1 DMWD SLC19A3 SRCAP RASL11B FCHO1 FNDC4 PF4 AIPL1 CSF1R GSTA1 PNPLA2 GET3
CST5 C4BPB INHBC ARSF GSTA3 EML3 ACKR3 CACNA1G TBC1D17 SIPA1 KRT12 POLG2 AFTPH PRKAA2 REC8 TSC2 MELTF CGRRF1 LAMTOR2 PANK2 PLCG2 CDKN2B TXNRD1 LIM2 COL6A1
SSX5 SYCP1 SV2A GET1 MAT1A NCR3 ARL4D HLTF NPTX2 ETV5 PIEZO2 PLA2G6 HAO1 TSC22D3 CXXC1 CCDC25 CHMP5 RBM8A TLR5 INSM1 MAP3K12 ETFDH HCN2 ADAM21 NCAM2
RAB26 LGI2 IDUA KIAA0040 OR2H2 NCALD NAP1L4 CFHR2 SF3B5 VIPAS39 PHF20L1 SAMHD1 PPT1 GAGE8 ACSBG2 RBBP5 FOXC2 LARP6 MBD5 ALX3 DLK1 RASSF2 ADGRE1 DFFA SLC25A17
GNL1 ASCC2 TPSD1 GRM3 TSC22D1 VKORC1 CST4 DYNLT1 CLDN16 DNTT MFF ATP6V1G2 PMS2 GTF2E1 BNIP3 NR5A2 GC GAL3ST4 C4BPA F5 CCNL2 MAP3K3 DLGAP4 OR1A1 PPP1R16B
NELL2 PFKFB3 ITGA1 THRB ZHX3 FGF1 FXR2 OTUB2 KCNA5 SCN4A ZNF862 NVL POLR2E SNPH DNAAF3 ADRA2C PFDN6 F13B C3AR1 MYRF GSTA4 TMC7 CLTCL1 MS4A5 MED20
TBX3 ARAP1 GJC2 RRAGA TPRA1 ZNF224 PARD6B MRNIP JUND SLC50A1 TBX10 VAMP4 IFNG CAMK1D ZNF606 ACADVL USP20 KPLCE CYP17A1 PACSIN2 C1QTNF3 MSX2 KCNN4 ETV7 DENND3
AASS COXFA4L2 MARCHF2 PIGK MTTP TRAFD1 OR1D2 ITGA10 ST6GALNAC4 CRYGB DNAJC3 PLIN2 L1CAM BET1L MLPH ARID5B GMFG PCBP3 SYT13 KLHL25 CDK11A DCAKD HHIPL2 TUBG2 ECE1
TMEM53 SPTBN4 NAALAD2 RSU1 SARM1 SPI1 POU2F2 HMGCL NME3 PCSK1 NUCB1 CHST5 CKB SEC23B PSMD2 BUD31 CCDC30 DMAP1 MAPKBP1 SOCS4 RAB13 DNASE1L2 SBF1 PKD1 KLHDC3
DNAJC24 LRP1B SLC39A14 EIF3H LCMT1 CBX2 AMBN NDUFA2 NAA11 ZNF250 UBA52 APBA3 NLRP4 MAP3K19 BCKDHB KCTD13 BACH2 GPRC5C NTRK1 TBX2 HSPA13 TESK2 CST8 PGM3 PCDHGA9
NR4A3 ACOT13 AFF2 RXRB HOXC11 RAP2A ALDH4A1 MBD1 COL5A1 PWP2 HLA-DRB1 HTRA2 PFKFB2 KATNA1 TNFRSF11B RNF24 INHA DHX40 OLFML2A GPSM3 MEF2B NOS1AP SNIP1 CFHR3 ANXA10
RORC STXBP5L BGLAP HOXB3 RAX IDH3B WDR7 ACTL7A CDC34 GPR21 LOXL2 MOCS1 COG2 OR3A2 MAP2K1 ATP6V1B1 AKR1A1 SEMA7A GDAP2 PIGN HPX GDAP1 RNF128 SLC1A6 AMN
MROH7 TREX2 FURIN DAPK3 ACAA1 ULK1 SLC16A10 PARK7 GPR162 MFAP2 NPFFR1 HPCAL4 UPK3A DYNC2I1 HIF3A A4GALT SPATA2 ENO2 MYL10 SEMA3B PMVK SLC9A3 ASS1 CARD9 TSR3
ATP5F1E HSD3B2 ARHGAP28 PCDH17 PNMA3 GTPBP3 NTSR1 PKDREJ CTBS ARMC9 MYG1 SYNDIG1 AGFG2 EEF1A2 CTNNBIP1 PLGLB2 MTMR14 COPG1 MAGEC2 PAPSS1 GPRIN2 DCTN1 SCGN KNG1 EIF4A2
RHEX GJA1 DLL3 EPOR OGFR FBXO46 NFATC4 APOH PCDH12 NT5M ASB6 GAMT DPM1 SPINT4 RHOF BSG STC1 UFD1 RNF40 RORB SMAD6 DMPK TUT1 SOBP HEY2

Decreased expression (1000):
KRT14, ANXA3, S100A8, ACOT9, TUBB6, MSMO1, DCK, CCNB2, ADI1, PCNA, TM9SF3, PCBD1, KIF14, ZWINT, ASCC3, CCNA2, CDC20, MELK, TTK, MAD2L1, SLC35F2, ASPM, TOP2A, DNM1L, OAT,
DERA, CDK1, ELOVL6, BAZ1A, EOGT, S100A9, MYC, FOXM1, KIF11, PPRC1, MCM9, HMGB2, NSMAF, FANCI, CENPU, TMEM267, PRC1, H2AZ1, SPRR1B, HMGA2, CTPS2, STAT6, TCERG1, POLA2, AVEN,
DTL, SLC25A46, LRP10, HSPB1, HSPD1, CHEK1, YARS2, TRIP13, POMK, HERC6, HNRNPAB, ESRP1, PBK, STAP2, DNAJC9, POLE2, C1QBP, CLIP1, MSRA, AMMECR1, HMMR, NNT, STIL, NMI, SPRR1A,
NCAPG2, PCLAF, CCDC59, PLK1, KIF4A, ITGAE, MCM5, MTPAP, HEATR1, TRIM22, PPP1R8, PALB2, ANAPC1, DKC1, KRT6A, PGM1, KIF23, RACGAP1, FGFBP1, RAI1, FXN, SMC4, FAM20B, GALP, BCAP29,
FASN, ECT2, ZBTB35, TMED3, DLGAP5, WDR82, INAVA, EIF5, NOLC1, ERCC6L, ENOPH1, FERMT1, NCAPH, HMGB1, TLCD3A, PDCD6IP, TXNDC9, MCM7, MCM10, DBF4, USP1, MKI67, ABCE1, NUDT15, PYGL,
UTP3, NOP16, MICALL1, ACOT2, SHCBP1, PROSER1, CLPX, SLC39A4, ARMCX5, YTHDF2, GAR1, LDHB, RRM2, ENTPD6, CTPS1, HMGCS1, MAK16, PFAS, SUCLG2, DCTD, CENPC, GPR87, YEATS4, CBLL1, PRDX4,
CEP55, UCHL5, MRPS7, NDC1, CLCA2, RFX7, KIF20A, HNRNPA2B1, APPL1, DEPDC1, NUP54, GTPBP8, RXYLT1, CASP6, SMAGP, EPCAM, MTHFD2, HMGB3, SH3D19, ZZZ3, ANKRD17, CTCF, SLC25A2, REPIN1, CKS2,
RFC3, MCM6, DSG3, LANCL2, BRCC3, VRK1, NOP14, ZWILCH, MAPK13, NAE1, SRSF8, CENPN, TPX2, SPAG7, KCTD9, SETD1B, RAD23B, PMF1-BGLAP, MRPL35, SPRR2B, WDR43, SYPL1, MORC3, IGFBP7, KPNA2,
BIRC5, SETMAR, FEN1, NDC80, SCD, ANP32B, ATIC, KLK11, VANGL1, CKMT1A, TTC27, PRRG4, CD58, PUS1, IRX4, EMC6, SQLE, TACSTD2, QPRT, CMPK1, BCLAF1, CNDP2, UBP1, ZMYND11, NUP85,
PUS7, LOC128966597, RPIA, POLK, ATAD2, KRT6B, HMGCR, DPP3, NCK1, ASXL2, REEP4, GINS2, SMARCC1, EXO1, TMPO, ZNF750, NUSAP1, ANXA1, INPP4B, NAT10, CHEK2, HNRNPM, UTP20, SYNCRIP, TFCP2L1,
CKAP2, AKAP8, HSPA4L, PLK4, P2RX5, TIPIN, NIPSNAP2, AGPAT5, GUF1, THUMPD1, CCND1, SRSF3, PHACTR2, TNFAIP8, RNF38, ESRP2, PTER, UPF3B, MRPL15, TFB2M, HSPE1, PARP2, DDX54, PHF11, IVL,
RAD51AP1, AIMP1, TLR3, RAB3GAP1, SMC1A, QTRT2, MINDY1, RRM1, PRPS2, CDK7, PIEZO1, WDR12, CAND1, EXOSC8, ST14, SERPINB13, TMEM248, FNBP4, LMNB1, GHITM, NAA35, PHKA1, PPP3CC, NCAPD3, NME2,
METTL8, SELL, HJURP, TPK1, CENPA, ARHGEF5, TMPRSS11D, MPZL2, VBP1, PSMD10, RAN, ZFAND1, FDFT1, SOAT2, XPO1, RHCG, SLC27A2, SPAG1, SPRR3, KIF18A, FIS1, ENOX2, CTAGE8, LBR, VRK2,
PUM3, NOL8, ALDH1A3, DSC3, PAXIP1, RAB38, TIMM13, SACS, NOL11, FBXO5, REXO2, DNA2, NME1, GNL3, CTSC, GJB5, MRPS2, JPT1, MCRS1, NUP205, CLOCK, ECHDC1, VCP, NIP7, ARL5A,
SPPL2A, PIGB, MTIF2, NUP210, CYP51A1, TCEAL4, KRT16, RNPEP, ANP32E, PHF2, REEP5, YWHAH, SELENOT, TWF1, MRPL3, TUBGCP4, TK1, CDCA8, RBM28, GEMIN4, POLA1, IMP4, PAIP1, IRAK1, TUBGCP5,
SMYD2, BNC1, RBM3, MCM3, REV1, LY6D, MGST2, KRT15, TM7SF3, TSPAN1, SLC25A5, KLK10, MCUR1, STAG2, S100A6, STAM, RAB25, NIT2, POLR3B, DEK, SPC25, RASSF1, NCAPG, PPP1R12A, SMTN,
ATP13A1, RFWD3, ENOSF1, SOX15, MYO5A, VAMP8, CDC45, INSIG1, PSMC6, RBMX, TOR3A, PLAGL1, GINS3, CDK4, SRSF2, CRCT1, TOPORS, MTCH2, DUSP3, KCNK1, POU2AF1, RABGGTA, NEK2, TCOF1, EFHD2,
DAZAP1, ERAP2, LIPT1, BMAL2, IL1A, ZNF551, PAICS, COL17A1, PWP1, HNRNPF, ANKRD10, VAV3, TLK1, SYNE2, STOM, CRTAP, HELLS, SLC3A2, CD320, NSDHL, CDK2AP1, CCL19, NPR2, SLC2A9, SPDL1,
CRYL1, MBNL1, WBP11, NUP160, U2SURP, RAD51, EIF4E, SERPINB3, CD38, SSB, TDP1, EVI2B, ICE2, AGMAT, ALG5, HDGFL3, NDUFAF4, RPAP3, SPTLC1, FMR1, PYROXD1, FAIM, PSMD5, CDK6, ZCCHC10,
NETO2, MACROH2A2, CENPM, DARS1, FXYD3, RRS1, TACC2, USP24, COL4A2, NUBP2, ARAF, ZC3H4, NSD2, UNG, GRHL2, CAVIN2, MTMR2, SNRPA1, TMEM87A, REXO4, RPP25, PUF60, TAX1BP3, ZNF587B, EIF5B,
DNAJB14, PARP4, DDB2, ANXA7, FASTKD2, PMPCA, SUV39H1, MMADHC, SLC25A38, SNRPA, TOR1A, CDC73, TMOD3, PPIP5K1, MYBBP1A, CDC25B, HPS6, SUB1, ZC3H7A, CLN6, CXCL6, PPIP5K2, MSN, ALDH18A1, RGS20,
KAT5, KNTC1, SLC25A32, UBE2V2, SRP72, GFUS, TP53, MEMO1, LY75-CD302, BRCA1, NDUFA9, LYPLA1, ETNK1, SINHCAF, CKS1B, AGO2, SLC7A6, MRTO4, RBMS2, THUMPD2, DNPH1, BPTF, IARS1, MTHFD1, CLUH,
TACC3, GGCT, TMX1, MARCHF7, THOC7, CCNO, UCK2, CDC50A, IFRD2, RIOX1, MAPKAP1, ADPGK, TEAD4, TMEM43, STX17, NPM1, LRRC59, MRPL58, ATG9A, PFN1, YRDC, COX10, ITGAL, BNIP2, MSH2,
CCDC91, KPNA3, PGRMC1, SREK1, ELOF1, GTF3C3, ADGRA3, PEX13, KIF15, DCPS, LARP1, MYZAP, IL18, PSMG1, CKAP5, DDX28, DCAF17, IQGAP1, UPF2, DRAM1, SFXN1, USO1, FEM1B, LETM1, FZD6,
F8A2, SLF2, HNRNPD, KRT5, PCCB, PRMT5, KLK5, GTSE1, CEBPG, PRNP, AURKA, HSPA8, NKRF, CTSG, DNAJC5, NME4, UBQLN2, FHL2, RRN3, XPOT, ZNF106, MTDH, CCNB1, BAG2, ZCCHC8,
STK26, DDX52, TFDP1, ACOD1, PSMA4, TDG, UBAP2, MYBL2, CAAP1, ERLIN1, PDS5A, PSTPIP2, LSM3, BHLHE40, LIPG, DDX39A, HACD2, NOC3L, GPSM2, TMEM185B, MCUB, NUP107, PFKP, NINJ2, TIGAR,
HPRT1, IL12RB2, ACLY, YWHAZ, TRIP12, TRIP4, PDSS1, MTR, ITGA2, CYP27B1, NIPAL2, USP13, MIS12, LYRM2, PTBP1, WDR77, CWH43, SF3B3, ORC6, PGAP4, CDKN2AIP, SLURP1, DCLRE1A, MRPL42, SNX5,
MSL3, ENDOG, ZBTB24, WSB2, UGGT1, KEAP1, ICAM3, NUP37, PDCL3, SEC31A, PRKX, KAT7, OXCT1, NUCKS1, COQ2, DYSF, ARFGAP2, SLC39A1, CAB39, FOXN2, S100A11, REV3L, CSE1L, IPO7, ACE2,
AEN, C1GALT1C1, SRPRB, NAV3, FOXC1, HSP90AA1, SMIM10L1, PCNT, STMN1, CSTF3, CHFR, TWNK, GALNT15, EIF4G1, RAB33B, RGS2, PKP3, EVPL, PLOD3, ARAP2, FLT3, SENP6, S100A14, ING3, HOXA7,
FUT3, PCF11, CALML4, TCEAL1, SSBP1, SRSF10, FAM216A, RPRD2, PAK1IP1, ZBTB38, FRYL, TICAM1, CENPI, DDX56, AMBRA1, RAB4A, MTREX, GABPA, CCNJ, GYG1, CENPX, STXBP3, PPIH, IPCEF1, KIF18B,
BARD1, CASP8AP2, AOC1, TUBGCP3, ZNF33B, HOXA10-HOXA9, DIMT1, HSD17B12, NCOA6, PRMT3, SET, STAT5B, RIOK2, ERGIC2, SMPD4, TUBA1B, PRPF8, GGH, WAPL, SPTAN1, HGSNAT, BICD2, SORBS3, TSPYL1, LRRC31,
SP2, DPY19L4, MIS18BP1, MSL2, BANF1, JCHAIN, CEBPZ, ZDHHC24, MARCHF5, COIL, ASDURF, IDE, NUP133, TOMM20, MRPL39, PTPN3, TYMS, CAPZA2, WDHD1, MANSC1, VPS33B, SMC5, CTDNEP1, CEACAM5, CCDC6,
CASP3, WDR74, NANOG, GINS1, ARHGAP15, RAB27A, MAP2K4, SBNO1, ERI2, BUB1, ACY1, RPS27L, RTCA, PARPBP, OTUD4, SLC35D2, PPP2R2A, CNPPD1, MAPK6, EXOSC9, DUS1L, TLK2, NT5C, SLC29A2, GTPBP6,
TRIT1, PPIG, CXCL1, VDAC3, PSME3, MEPCE, ADH5, ACTR2, ZNF672, CDC123, MRPL23, YME1L1, TEX10, MAPK1IP1L, PTGES3, DNTTIP2, SRMS, NUP42, CELF2, UBXN8, SEPTIN11, RDH11, AP2B1, HACD1, NLRX1,
GJB3, CHAF1B, CORO1C, METTL1, BAG5, GMPPB, EIF3A, RANGRF, DHCR24, CDT1, PRDM4, POLE3, SEPHS1, SPINT2, MAIP1, COMMD8, AIMP2, SMG8, AHCTF1, ELOVL1, KPNB1, ARHGDIB, HNRNPH2, LDLR, DDX23,
TRMT5, CDX1, HSPH1, SFMBT1, UBE2C, KPNA4, ATXN7, THG1L, NUP155, OR51E2, INTS13, GGNBP2, NUP153, MFSD6, TBL1XR1, CPSF6, CEACAM6, MRS2, ERBB3, TMEM33, MRPL46, G3BP2, RPP38, ZNF134, BECN1,
ZNF146, PARVB, LYZ, USPL1, NPEPPS, NDN, NMU, PLK2, CAPN3, INPP5E, EPRS1, CCT6A, TJP1, DDX18, UBE2J1, NEK3, RIOX2, RAB11A, LPGAT1, ELMO3, PRR15L, TOP2B, S100A7, FASTKD3, POLE,
VWF, PLBD1, RFC5, ACTN1, FOSL1, LRPPRC, RBPMS, ZNF207, PRPF38B, HNRNPA1, WEE1, PPCS, KANSL2, SREBF1, TASOR, LGALS7B, GSTO1, SESN1, ABCB7, DHRS7B, CHODL, GRSF1, POLR3E, MCM4, DNAJC2,
UFC1, ACSL3, GLB1, PRPF39, ARPP19, EIF4A1, TSR1, TRAPPC2L, IGFBP6, GPHN, ADSS2, SYNGAP1, PBX3, TGFBRAP1, PYGB, AGA, TRMO, COL4A6, EP400, TXNDC5, CDC27, AFG3L2, KDM3B, PSMD14, BORA,
SNX11, NAGPA, PDHB, CHMP6, CRTC3, FKBP11, TUBA1C, BAZ2B, GPD2, NCOA4, EZH2, GLOD4, NACC2, KMT5A, ABHD14A, CUL5, RBM14-RBM4, HAUS4, PABPC4, RAP1GDS1, TFAM, NMD3, NT5E, TMEM131, FIP1L1
